Gene set: Peninsular Coordinates Asynchronous Generate GSE121679 1
Species: Homo sapiens
Database: Enrichr library RNAseq Automatic GEO Signatures Human
Study: GSE121679
Set type: genes differentially expressed between conditions of a GEO RNA-seq study

Up-regulated or higher (250):
FAM13A, DZIP1L, IGF2BP3, RCC2, NOTCH3, PDX1, CYFIP1, PFAS, PTPN14, UGDH, MGST1, MUC4, OSBPL3, CHAF1A, FOSL2, TTN, TSPAN6, FANCD2, SNX5, PLCE1, GRHL2, RRM2, TCF7L1, SP1, HMGA1,
HAUS4, BIRC5, LUZP1, MYLIP, BARD1, C2CD2, CDC20, NUSAP1, TPX2, NCAPD2, MKI67, PROSER2, CELSR1, PRC1, RAB34, CAPN6, YBX2, NFE2L2, PLD1, LNX2, TMEM63A, ZWINT, PRTG, NBPF10, JARID2,
GALNT7, SDC4, SACK1D, CDT1, FBLN1, PLEKHG4B, IGF2BP1, ANXA3, RPS19, RPS6, AIF1L, ESPL1, NPM1, BRIP1, MCM2, ZHX2, BMPR1B, ADAMTS7, TRIM71, DLL1, FANCA, MYBL2, PKN3, ENOSF1, ZFP36L2,
TGIF2, TEAD3, SPAG5, INCENP, CLMN, IQGAP3, WFIKKN1, RPS4Y1, ZFP36L1, TRIM45, AXL, CARMIL1, ESRP1, NOTCH2, SDC1, TRIM25, TOP2A, AHNAK, MTHFD1, LRRN1, RBBP8NL, TLN2, CFAP91, SALL4, MCM3,
SNX33, MAGI1, GPC3, FGFR2, TYMS, NBPF14, ONECUT1, SLC16A1, GPRC5B, CALU, SMAD3, SPTLC3, CYYR1, INAVA, RHPN2, ITGA5, TMEM97, TRIP10, ARHGAP8, EFCAB14, SAMD13, SLC44A1, ARHGEF19, TCF7L2, FZD2,
POLD1, ATP1A1, TNFRSF10B, PTGIS, CENPF, RBPMS, NBPF19, TMEM123, TK1, MEGF6, TACC3, MTAP, EPHA2, PLEKHA7, AMOT, KIF15, LPP, PABPC1, YBX3, GPX8, NCAPH, GJC1, SOX21, ESRP2, PKNOX2,
CAPN8, LGR4, HMGB2, PLCD1, TMEM94, ERBB2, CDC6, DIPK2A, SKP2, CDK2, SERPINH1, KCNH3, B4GALT1, RPL17, YAP1, ATP11B, RPL4, LAPTM4B, MCM5, OAF, KRT18, LDHB, GINS4, ANXA2, MCM7,
COL18A1, NDC1, ASAP3, COL4A5, TYRO3, NID1, HNRNPA1, PLCB3, UNC5C, LAMC2, ITPKB, ALDH6A1, E2F3, SMO, FN1, TICRR, KIF23, CHEK1, NEK6, MLEC, VGLL4, ZNF217, FNDC3B, RMI2, TMC6,
FRAS1, FZD5, ANO1, REST, KIAA1217, UNC13C, EPHB4, TEAD2, MMP14, ADAM15, ABRACL, CPS1, CD37, ST14, EPHA1, SYNE2, SULT1C2, KIFC1, BICDL2, HMGB3, ITPR3, TJP1, LITAF, UHRF1, POLE,
WDR72, CSF3R, GATA6, MYCL, TRIM5, FRZB, HES1, TRABD2B, NOTCH1, AUTS2, TTF2, TP53, LYPD6B, ODC1, LAD1, CNN2, JAG1, EFNA4, CPAMD8, SNRPA, MCM6, EFNB1, BAZ1A, TUBA1C, ANTXR1

Down-regulated or lower (250):
NRCAM, SRCIN1, TRPC4, SLC6A17, APBB1, APC2, AJAP1, CAMK2B, KCNMB2, BRINP2, DISP2, LPGAT1, SARM1, PPP2R5B, NMNAT2, MYO3A, AC055876.1, RPS6KL1, FST, CNTN5, IQSEC3, DOK6, PCSK1N, ELMO1, FCHSD2,
TMEM130, SCAMP5, FAM131B, RET, EEF1A2, CBLN1, CRABP1, SYT11, ZCCHC12, HCN2, DSCAM, SMYD3, SHC3, KLB, SH2D3C, SLC17A6, F5, CHD5, C14orf132, TPPP, MPP2, GPRIN1, DST, HS3ST4, FHOD3,
MCHR1, GLP1R, EPB41L3, TSHZ1, CYLD, HOXB2, ARL10, SLC4A8, SLCO5A1, LMCD1, PNMA1, SYT2, EPHA10, ARHGEF4, ELL2, PRKCB, LHFPL4, MAPK8IP1, MTURN, AGAP2, SYT9, LINGO1, SMPD3, KIAA0408, RTN2,
NRP1, SERTM1, NDRG4, MEGF11, GRAMD2A, INA, XKR4, RASGEF1B, SH3KBP1, GNB1, KCNB1, VGF, KLHDC8B, ABR, SLITRK1, GAP43, BRINP1, KIF3C, GNAI2, RIMS4, NACAD, SERPINE2, VLDLR, CPNE4, VAT1,
CHRNA2, SCRN1, CAND2, AMPH, TANC2, CABP7, LRRC4B, RPRM, RAB15, DUSP10, ABAT, HCN1, BEX2, TMCC3, ZNF536, SHISAL2B, SLC6A4, TUBB2A, ASTN1, FBXO32, FLRT1, CNTN1, ATP6V0E2, IDS, SPTSSB,
MAPK8IP2, NOVA1, KIF5A, CRMP1, KCTD8, LGALSL, RNF11, PRDM14, GRIA2, CDK5R1, CACNG4, BMERB1, TSPAN7, MGAT5B, REEP2, TMEM132B, SCN3B, SMOC1, CPEB2, TENT5A, HMGCLL1, CLIP3, TUBB2B, CALB2, DTX1,
SAMD4A, DTNA, PITPNM2, PLK2, DSCAML1, KCNH1, B3GAT1, GLT1D1, ABLIM2, DMTN, SHANK1, STMN3, KIF5C, IQSEC1, CACNA2D2, TMEM59L, OLFM1, ADCY2, RAB6B, BACH2, SPTB, ISLR2, NEFM, DCLK1, RUFY3,
ABCA3, GRIK5, ABLIM1, DUSP8, SLC41A2, SLC17A8, PAPPA2, TUBA1A, ADAM23, SYT16, PRKD1, ARRDC4, MAPT, SH3GL2, SERTM2, GRIN2D, IGSF21, GRIK3, ADGRA1, PRKCE, GNG3, BASP1, TCEAL7, PRNP, KIF1A,
DOC2B, GALNTL6, RIMS3, SPEG, RHOBTB2, TH, ADAMTS18, DCLK2, PBX3, SCN3A, AXIN2, DUSP26, CARTPT, FXYD6, FGD5, RTN1, NEFL, KCNQ2, PDE4DIP, VAMP2, GABRA5, PLXNA4, OAT, HECW1, L1CAM,
HS3ST1, TERF2IP, PIANP, NOVA2, TNR, DLGAP3, ENHO, FAM131A, HS6ST3, LONRF2, SEPTIN5, DNAJB5, ST8SIA3, NALCN, CMIP, GPR153, FGF12, PPFIA3, PAK3, RGMA, ATP6V0A1, POU3F1, MYT1L, MAMDC2, SLC1A4
